# Transformed Oncogenes N-Myc Myrakt1 GSE77624 1

Organism: Homo sapiens
Source: Enrichr library RNAseq Automatic GEO Signatures Human
Set type: genes differentially expressed between conditions of a GEO RNA-seq study

Up-regulated or higher (250):
AC002310.11, AC018641.7, AC098614.2, ACADS, AKT1S1, ALCAM, ALPL, ANKRD29, ANKRD6, APMAP, APOE, AQP5, ARHGAP39, ARRDC2, ARSJ, AS3MT, ASPH, ATL2, B3GALT2, BACE2, BAIAP3, BOD1, C12orf75, C1orf226, C2orf66,
C8orf58, CA12, CACNA1I, CBLN3, CCDC8, CCDC85C, CCND1, CDH3, CDKN1B, CEP68, CFL2, CIPC, CKAP4, CLCNKB, CLIC4, CLIC6, COL27A1, CRTAP, CTD-2554C21.2, CTDSP1, CYYR1, DENND2B, DFFB, DMPK, DPF1,
DTNA, DUSP16, EEF1B2P6, ENPP2, EPHX3, ERC2, ERF, ERICH2, ERRFI1, ETHE1, FAM114A1, FEZ2, FGFRL1, FHL1, FLG, FMO2, FOXC1, FOXD1, FRMD7, FRZB, FTH1P10, FTH1P23, FZD6, FZD7, GABARAPL1,
GLRA2, GLYATL2, GOLGA4, GRB10, H2BC7, HNRNPA1P7, HPGD, HRNR, HSFX1, HSPB9, HTR1D, HYDIN, IFT54, INPP5A, IRX2-DT, ISYNA1, JOSD2, KBTBD11-OT1, KIAA1671, KIF7, KITLG, KLF10, KLHDC8B, KLHL5, LARP6,
LPAR4, LRCH2, LY6E, LYPD3, MALL, MAPK11, MAPK15, MED16, MFGE8, MGP, MMD, MOB3B, MPPED2, MPZL1, MTFR1, MTURN, MUC20, MUC20P1, MVB12A, MYO1E, NACAD, NCKAP5, NCS1, NDST1, NDUFC2-KCTD14,
NIPAL1, NTN4, NTRK3, OXGR1, PAIP1P1, PALM, PANX2, PDIA2, PFKM, PIK3C2G, PIK3R3, PKIB, PLEKHG1, PLIN4, PLP1, PLPPR2, PLXNA1, PNKD, POC1B-GALNT4, POLE4, PPARGC1A, PRKCZ, PRPS2, PRSS36, PTPN3,
R3HDM4, RAB11FIP3, RAB40B, RANBP3L, RARG, RASL10B, RASSF10, RASSF9, RBPMS2, RD3, RGPD5, RGS10, RNF130, RP11-124L9.6, RP11-141C7.2, RP11-168A11.4, RP11-170M17.2, RP11-435I10.4, RP11-451G4.2, RP11-468E2.2, RP11-566K11.2, RP11-727A23.1, RP11-89K11.1, RPL13AP7, RPL15P2,
RPSAP19, RTEL1-TNFRSF6B, RUFY3, SAMD13, SCUBE3, SERTAD4, SETBP1, SFMBT2, SH3BP4, SH3GL1, SH3PXD2B, SHC2, SIMC1, SIPA1L3, SLAIN1, SLC12A7, SLC16A11, SLC25A23, SLC25A25, SLC26A7, SLC29A4, SLC2A10, SLC2A12, SLC2A4RG, SLC35F1,
SLC44A5, SLC6A4, SORBS1, SOWAHC, SOX6, SPATA6, SPEF2, SPIRE2, SPRR2D, SRARP, ST3GAL1, ST6GALNAC6, STAC, STMND1, STXBP6, SULT1A1, SULT1A4, SULT1C2, TACSTD2, TCEA3, TCF25, TENT5B, TF, TFEB, THRB,
TMEM63C, TMPRSS11E, TSC22D1, TSC22D4, TSEN34, TTYH3, TUSC1, TWF1, TYRO3, UBE2E2, USP27X, USP54, VAMP3, VLDLR, VNN3P, WASL, WNK2, WNT3, XXBAC-BPG32J3.22, ZBTB20, ZBTB45P1, ZBTB45P2, ZDHHC8, ZNF362, ZNF704

Down-regulated or lower (250):
AC005795.1, AC006445.6, AC010132.11, AC017079.3, AC073109.2, AC092573.2, AC104076.2, AC108039.1, AC113404.1, ACTBP11, ACTC1, ACTG1P21, ACTN2, ADTRP, ALDOAP1, ALDOAP2, ANKDD1A, ANP32AP1, APBB1IP, APLNR, ARHGAP19-SLIT1, ARPP21, ASPN, ASS1P6, ATP5PBP7,
BHLHE41, BOC, BTF3P9, BTK, BTN3A2, C1DP2, CACNA1S, CASP6, CAV1, CCL5, CDH5, CDO1, CEACAM1, CH25H, CILP, CMKLR1, COL5A3, COL6A3, COX6CP10, CPNE8, CPTP, CSF1R, CTC-398G3.2, CTC-448F2.3, CTD-2061E19.1,
CTD-2545G14.7, CYBB, CYCSP42, CYCSP52, CYP2E1, DDR2, DGKI, DLGAP1, DNAJA4, DOP1B, EIF2S2P3, EIF4A1P10, EIF4A1P6, EIF4EP1, ELFN2, FAM111A, FCF1P6, FGF12, FKBP6, FO538757.2, FOLR2, FSCN1P1, FTH1P2, FXYD2, GAPDHP29,
GAPDHP37, GAPDHP44, GAPDHP51, GAPDHP63, GAS2L3, GRID1, GSPT2, GSTO2, HBB, HCLS1, HINT1P2, HMGB1P12, HNRNPA1P43, HNRNPA3P1, HNRNPCP10, HSP90B1, HSP90B2P, ICA1, IGHV3-74, IGHV4-59, ITGA5, ITPR2, LAPTM4BP1, LGMNP1, LINC02881,
LMO2, MAN1A1, MAP2, MAP3K19, MAP4K1, MAPRE1P1, MCUB, MED12L, MGST2, MSC, MT1G, MT2A, MYC, MYH3, MYL11, MYO10, MYOG, NKAIN2, NLRC5, NPM1P30, NPM1P37, NPM1P43, NPM1P8, NPR1, NRG1,
NUTF2P7, OSTF1, P2RY8, PA2G4P2, PADI4, PADI6, PAX5, PCK1, PDE3A, PDIA3P1, PGAM1P9, PGK1P2, PHB1P10, PIK3R4, PKLR, PKMP2, POTEJ, POTEKP, PPIAP22, PRDM9, PRG4, PRKAR1AP1, PRRG4, PTGER4, RAB15,
RAD23BP2, RANP3, RANP6, RAP1AP, RAP1BP1, RASGRF2, RBMXP1, RNF126P1, RNF5P1, RP11-109P14.8, RP11-154D3.1, RP11-164H5.1, RP11-201K10.3, RP11-204K16.1, RP11-241F15.9, RP11-275F13.3, RP11-286H14.4, RP11-296A18.5, RP11-305L7.5, RP11-307I14.2, RP11-309L24.6, RP11-334L9.1, RP11-343B5.1, RP11-347C18.1, RP11-388B24.4,
RP11-39C10.1, RP11-416L21.2, RP11-417L14.1, RP11-446E9.1, RP11-481K9.4, RP11-482L11.1, RP11-543B16.2, RP11-543E8.2, RP11-544O24.2, RP11-567G24.1, RP11-574E24.3, RP11-674I16.1, RP11-759L5.2, RP11-795H16.2, RP11-956A19.1, RP11-958J22.2, RP3-406A7.1, RP3-406A7.3, RP3-486I3.4, RP4-655L22.4, RP4-734P14.4, RP4-744I24.4, RP4-775C13.1, RP5-837J1.1, RPL10L,
RPLP1P11, RPS15AP25, RPS17P2, RPS23P7, RPSAP23, RPSAP28, RPSAP31, SERPINB6, SERPINH1P1, SLC25A5P8, SLC30A10, SLC31A1P1, SLC3A1, SLIT1, SLITRK3, SMOC2, SNRPCP8, SNRPGP8, SNX10, SNX20, SOX18, SOX5, SQOR, SRPX2, SRSF9P1,
STAB1, STAMBPL1, SUPT16HP1, TAS1R3, TEK, TGFBI, TIE1, TMEFF2, TMEM145, TMEM176A, TNC, TRIB2, TRIM63, TUBA4A, TUBB4BP7, TWIST2, UBBP1, VDAC1P3, VIM, VIT, WDR82P2, XK, XXBAC-BPG32J3.20, YWHAQP7, ZEB2

Study: GSE77624
